CPC002 HCC515 6H-pkc-412-10.0
Homo sapiens, Enrichr library LINCS L1000 Chem Pert

Set type: genes differentially expressed after treatment with a drug or compound
Resource: https://clue.io/

Up-regulated or higher (114):
SYK, CCNA2, EXTL1, RAB3GAP1, BCKDK, ABI2, CCDC22, PHKB, CD44, ITGB4, EHD1, C6orf62, CD47, ANAPC5, APOE, PRKCI, NPHP4, APAF1, TRIM13, CBX3, EPB41L2, ABLIM1, GNL3L, ABR, DHRS7,
APOB, GAR1, LDB3, ART1, DAZAP2, RAP1GAP, KLHL35, CLN3, MNAT1, PGM5, BCL6, BCL10, BICRA, DTL, AGO2, ELAVL1, BCAS3, BCR, EIF4E, EP300, C5, CRBN, ERG, CELF2, CERS4,
CALU, ADAM28, ASRGL1, CNPPD1, KCND3, APBB2, LHCGR, ASB4, CLEC4A, ITGAV, AZIN1, CD81, CASKIN2, CAMK1G, CGGBP1, MLN, KLHDC8A, EI24, ERG28, CBLL1, CA3, CDHR1, GREM2, NTRK2, CLDN7,
LYRM1, CALM1, CENPM, ATXN10, ZNF768, METTL16, NOL3, ARID5B, CD84, DUSP7, CCHCR1, CREB1, GUF1, STUB1, FTSJ1, DCAF8, ITGB5, CDC20, CACNA1D, ALDH18A1, EPB41L3, TMEM97, AKR1C3, EPRS1, GTF2H2B,
RASGRF1, G3BP1, DBP, ETV2, RHPN1-AS1, KXD1, CAPN10, MRPL20, CREB3L1, ARL4A, ERAP1, STX1A, ACOX3, ANXA11

Down-regulated or lower (74):
- EIF5A (eukaryotic translation initiation factor 5A)
- FAM153A (family with sequence similarity 153 member A)
- DCLRE1C (DNA cross-link repair 1C)
- BLCAP (BLCAP apoptosis inducing factor)
- ALX3 (ALX homeobox 3)
- CACNA1I (calcium voltage-gated channel subunit alpha1 I)
- SH3BP5 (SH3 domain binding protein 5)
- DICER1 (dicer 1, ribonuclease III)
- ZYX (zyxin)
- BAHCC1 (BAH domain and coiled-coil containing 1)
- ATG12 (autophagy related 12)
- DTNB (dystrobrevin beta)
- IFNW1 (interferon omega 1)
- PPP2R5D (protein phosphatase 2 regulatory subunit B'delta)
- GOLGB1 (golgin B1)
- BCL7A (BAF chromatin remodeling complex subunit BCL7A)
- LHFPL6 (LHFPL tetraspan subfamily member 6)
- AURKA (aurora kinase A)
- ASAP3 (ArfGAP with SH3 domain, ankyrin repeat and PH domain 3)
- LAMP5 (lysosome associated membrane protein 5)
- ZC3H7B (zinc finger CCCH-type containing 7B)
- LINC01565 (long independently transcribed non-coding RNA 1565)
- CREBL2 (cAMP responsive element binding protein like 2)
- ARID4A (AT-rich interaction domain 4A)
- ASGR2 (asialoglycoprotein receptor 2)
- CCDC30 (coiled-coil domain containing 30)
- GYG2 (glycogenin 2)
- CUL9 (cullin 9)
- IGF2R (insulin like growth factor 2 receptor)
- C10orf95 (chromosome 10 open reading frame 95)
- GM2A (ganglioside GM2 activator)
- CAND1 (cullin associated and neddylation dissociated 1)
- L1TD1 (LINE1 type transposase domain containing 1)
- MSX1 (msh homeobox 1)
- EIF2B3 (eukaryotic translation initiation factor 2B subunit gamma)
- HSPA14 (heat shock protein family A (Hsp70) member 14)
- DKK3 (dickkopf Wnt signaling pathway inhibitor 3)
- CHD8 (chromodomain helicase DNA binding protein 8)
- ZNF783 (zinc finger protein 783)
- IER3IP1 (immediate early response 3 interacting protein 1)
- RXYLT1 (ribitol xylosyltransferase 1)
- PRPF18 (pre-mRNA processing factor 18)
- ATG3 (autophagy related 3)
- TCF3 (transcription factor 3)
- FAM149B1 (family with sequence similarity 149 member B1)
- BRCA2 (BRCA2 DNA repair associated)
- TGFB1 (transforming growth factor beta 1)
- CALU (calumenin)
- ARL3 (ARF like GTPase 3)
- B4GALT7 (beta-1,4-galactosyltransferase 7)
- EPHB1 (EPH receptor B1)
- AP3S2 (adaptor related protein complex 3 subunit sigma 2)
- CYP2R1 (cytochrome P450 family 2 subfamily R member 1)
- TP53BP1 (tumor protein p53 binding protein 1)
- HLA-DMA (major histocompatibility complex, class II, DM alpha)
- NRTN (neurturin)
- LINC00652 (long independently transcribed non-coding RNA 652)
- ACSBG1 (acyl-CoA synthetase bubblegum family member 1)
- ZSCAN16 (zinc finger and SCAN domain containing 16)
- GABRR2 (gamma-aminobutyric acid type A receptor subunit rho2)
- ZSCAN12 (zinc finger and SCAN domain containing 12)
- BOLA1 (bolA family member 1)
- DCAF6 (DDB1 and CUL4 associated factor 6)
- CLEC7A (C-type lectin domain containing 7A)
- DNPH1 (2'-deoxynucleoside 5'-phosphate N-hydrolase 1)
- EPS8L2 (EPS8 signaling adaptor L2)
- NRSN2 (neurensin 2)
- CACNB1 (calcium voltage-gated channel auxiliary subunit beta 1)
- ADAM23 (ADAM metallopeptidase domain 23)
- IPO13 (importin 13)
- FAM53B (family with sequence similarity 53 member B)
- NALF2 (NALCN channel auxiliary factor 2)
- MAP2K7 (mitogen-activated protein kinase kinase 7)
- L1CAM (L1 cell adhesion molecule)
